Organism: Homo sapiens
Source: Harmonizome dataset Tahoe Therapeutics Tahoe 100M Perturbation Atlas
Set type: drug perturbation
Association: gene-drug perturbation associations by differential expression of gene following drug perturbation
Measurement: gene expression by RNA-seq

Increased expression (100):
TIMP3 FLNB CD55 PODXL LMO7 PDLIM5 LDHA TRIO PHLDB2 SCD SLC35F3 FTH1 ADAMTS16 HERC4 HM13 GRB10 ALCAM EXT1 SULF1 EIF2S2 KCNMA1 INTS6 HSPG2 HLA-E LOC112694756
FOXO1 ST3GAL6 PALM2AKAP2 ENO1 NCOR2 LRRFIP1 EGR1 NFATC2 HLA-B AKAP13 FN1 MTSS1 ADAM10 TTC3 N4BP2L2 ESYT2 TNS3 ANXA1 SQLE ENO2 TMBIM1 TINAGL1 TSC22D1 LAMA5 RASAL2
MRPS6 FUT8 MT1E TPT1 IGF2 FTL ABI3BP AMOTL1 LAMC2 SEC31A ZMYND8 PCDH1 ASAP2 PSD3 NAV2 SLC6A6 SULF2 CAP1 SERPINE2 CYB5R3 CALB1 KIAA1671 ABL2 KMT2C PLTP
EMP1 TJP1 GPRC5B CD44 PLEC EZR ZKSCAN1 SPINK5 ITGB4 SMG1 ZFP36L1 DGKH RABGEF1 STC1 AOPEP MPRIP PLXNB2 ATP2B4 RPS13 FAM107B ZC3HAV1 PLS3 ITSN1 HLA-A EHBP1L1

Decreased expression (100):
- NAMPT (nicotinamide phosphoribosyltransferase)
- RPS2 (ribosomal protein S2)
- MYOF (myoferlin)
- TMSB4X (thymosin beta 4 X-linked)
- CLU (clusterin)
- KMT2E (lysine methyltransferase 2E (inactive))
- MEF2A (myocyte enhancer factor 2A)
- H1-0 (H1.0 linker histone)
- ASPH (aspartate beta-hydroxylase)
- CUL4B (cullin 4B)
- HNRNPA2B1 (heterogeneous nuclear ribonucleoprotein A2/B1)
- NPM1 (nucleophosmin 1)
- NUCKS1 (nuclear casein kinase and cyclin dependent kinase substrate 1)
- TOP2A (DNA topoisomerase II alpha)
- ITGA2 (integrin subunit alpha 2)
- CENPF (centromere protein F)
- ZNF292 (zinc finger protein 292)
- RIN2 (Ras and Rab interactor 2)
- GAPDH (glyceraldehyde-3-phosphate dehydrogenase)
- PTK2 (protein tyrosine kinase 2)
- ERC2 (ELKS/RAB6-interacting/CAST family member 2)
- NDRG1 (N-myc downstream regulated 1)
- YBX3 (Y-box binding protein 3)
- DHRS3 (dehydrogenase/reductase 3)
- YBX1 (Y-box binding protein 1)
- SET (SET nuclear proto-oncogene)
- KTN1 (kinectin 1)
- RPS21 (ribosomal protein S21)
- PRELID2 (PRELI domain containing 2)
- NUP58 (nucleoporin 58)
- ARHGAP29 (Rho GTPase activating protein 29)
- MACF1 (microtubule actin crosslinking factor 1)
- HSP90AA1 (heat shock protein 90 alpha family class A member 1)
- RPLP1 (ribosomal protein lateral stalk subunit P1)
- RPL12 (ribosomal protein L12)
- RLF (RLF zinc finger)
- ANLN (anillin, actin binding protein)
- TAF1D (TATA-box binding protein associated factor, RNA polymerase I subunit D)
- AHNAK (AHNAK nucleoprotein)
- XPO1 (exportin 1)
- RPL7 (ribosomal protein L7)
- DSTN (destrin, actin depolymerizing factor)
- PPME1 (protein phosphatase methylesterase 1)
- SMAD3 (SMAD family member 3)
- AP2B1 (adaptor related protein complex 2 subunit beta 1)
- STAT1 (signal transducer and activator of transcription 1)
- RPL35 (ribosomal protein L35)
- TOP1 (DNA topoisomerase I)
- FOXP1 (forkhead box P1)
- RPL8 (ribosomal protein L8)
- AP3B1 (adaptor related protein complex 3 subunit beta 1)
- HSD17B2 (hydroxysteroid 17-beta dehydrogenase 2)
- MATR3 (matrin 3)
- PDK3 (pyruvate dehydrogenase kinase 3)
- CALM2 (calmodulin 2)
- NPEPPS (aminopeptidase puromycin sensitive)
- SEMA4B (semaphorin 4B)
- RPS12 (ribosomal protein S12)
- NFIB (nuclear factor I B)
- NAP1L1 (nucleosome assembly protein 1 like 1)
- ITGB1 (integrin subunit beta 1)
- IRF2BP2 (interferon regulatory factor 2 binding protein 2)
- MT2A (metallothionein 2A)
- COG5 (component of oligomeric golgi complex 5)
- KDM3A (lysine demethylase 3A)
- RPS6 (ribosomal protein S6)
- NIPBL (NIPBL cohesin loading factor)
- KIAA1217 (KIAA1217)
- PRKDC (protein kinase, DNA-activated, catalytic subunit)
- LGR4 (leucine rich repeat containing G protein-coupled receptor 4)
- ARRDC3 (arrestin domain containing 3)
- CSE1L (chromosome segregation 1 like)
- EIF4G2 (eukaryotic translation initiation factor 4 gamma 2)
- CANX (calnexin)
- HNRNPU (heterogeneous nuclear ribonucleoprotein U)
- ERO1A (endoplasmic reticulum oxidoreductase 1 alpha)
- ATP5F1E (ATP synthase F1 subunit epsilon)
- YAP1 (Yes1 associated transcriptional regulator)
- BZW2 (basic leucine zipper and W2 domains 2)
- HSP90B1 (heat shock protein 90 beta family member 1)
- TNFRSF10D (TNF receptor superfamily member 10d)
- RPL5 (ribosomal protein L5)
- TPX2 (TPX2 microtubule nucleation factor)
- CKAP5 (cytoskeleton associated protein 5)
- KDM6A (lysine demethylase 6A)
- MAML2 (mastermind like transcriptional coactivator 2)
- ALDH3A1 (aldehyde dehydrogenase 3 family member A1)
- NFAT5 (nuclear factor of activated T cells 5)
- SH3GLB1 (SH3 domain containing GRB2 like, endophilin B1)
- HIF1A (hypoxia inducible factor 1 subunit alpha)
- HIVEP3 (HIVEP zinc finger 3)
- FAM13A (family with sequence similarity 13 member A)
- DDX50 (DExD-box helicase 50)
- GOLGA4 (golgin A4)
- CKAP2 (cytoskeleton associated protein 2)
- TGFBR2 (transforming growth factor beta receptor 2)
- TPM3 (tropomyosin 3)
- SKIC3 (SKI3 subunit of superkiller complex)
- TXNRD1 (thioredoxin reductase 1)
- PNN (pinin, desmosome associated protein)

Gene list: Ivermectin_Hs 766T
Ivermectin perturbation in Hs 766T cell line (Tahoe Therapeutics)
